GSE169155_3_v_0_acetaminophen_mouse
Mus musculus (genes given as human orthologs), Harmonizome dataset RummaGEO Drug Perturbation Signatures

wildtype id apap strain c57bl/6 sex male intraperitoneal injection liver group chronic vs alkbh8def id apap strain c57bl/6 sex male intraperitoneal injection liver group acute (RummaGEO, )

Study: GSE169155
Link: https://rummageo.com/term-search?q=GSE169155
Set type: drug perturbation
Association: gene-drug perturbation associations by differential expression of gene following drug perturbation
Measurement: gene expression by RNA-seq

Increased expression (767):
ARL4A, PTP4A1, TRIB1, WDR26, HMGB3, WSB2, DDX1, ZNF655, SKIL, SBF1, ATP6V1H, MZB1, HSPB8, DDIT4, SLC38A2, ZBTB16, PTPN11, NABP1, YPEL5, KCTD6, SIRT1, CRCP, POLR1E, TSR1, RNF11,
YRDC, SLC10A2, UNC45A, USP53, C11orf86, SLC39A4, SLC20A1, ELL2, EFCAB8, HSPBAP1, RCL1, KLF11, PIM3, BTG3, JUND, C11orf58, PPP1CB, GMPS, TGFBR1, SLC16A6, HILPDA, ARIH2, CSRNP1, PWP1, PPP2CB,
TARS1, HSPA4, LRRC8C, IGFBP1, KCTD5, SEC23B, ITPRIP, TNFRSF1B, TRAF6, LIFR, PRSS55, MAP3K6, PDP2, NALCN, STAM, ELK1, PALM2AKAP2, EIF4E, IKBKG, ADCY1, AFG2A, ZFP1, AFF4, GSK3B, MIDEAS,
RSL1D1, SLC7A2, BHLHE40, DNAJB9, GPT2, TAX1BP1, MTMR10, ANKRD33B, LRRC10B, MAP6, IMPACT, HIRA, UGP2, FYTTD1, SLC3A2, NEK7, SLC25A15, USO1, DDX3X, BCL2L1, SLC25A22, MAPKAPK2, PGM3, GADD45B, PSMD14,
MARS1, ZBTB10, ADAMTS1, INSC, NUP50, LTV1, BCL2L11, REL, ECI2, HCCS, DUSP4, ATL2, GLP2R, GADD45A, SLC25A33, PDK4, PPP4R1, USP38, BTG2, PPP1R15A, MTFR2, MBD1, CIDEC, AFG2B, SLC12A2,
CHIC2, C6, RHOU, SCML4, DYNLT4, LEMD3, ERCC5, ATP1B1, ARHGAP23, UBE2J1, FUS, ITFG2, ADGRF5, FBXW2, TLK2, MEOX1, SIK1, GRHL1, UFM1, BYSL, SEC61A1, BPGM, SPEN, CEP85L, MAPK4,
GJB2, GCLC, C6orf62, MANF, LYSET, INO80, SCP2, NR1D1, RRAGA, CPEB2, BTAF1, DMXL2, NPTX2, KCNC3, TDG, SLC16A10, ABCA2, SCN4A, PELO, CYP7B1, PSME3, AP1AR, WNK3, LRRC15, SLC30A9,
ORC2, WIF1, CS, LIN52, SPATA2, PCNA, RNPS1, MTREX, PRDM4, ARHGAP32, TUBB3, PLIN5, ASS1, SLC1A2, SERPINE2, MAFF, ATF3, MYL9, GLUL, CNKSR3, CRABP2, FBXO34, BRD2, PPP3R1, DBI,
POLN, PIGA, TRMT61A, PDE12, CHD1, BLZF1, GARIN1A, ATG13, HSPA13, MPP7, NCBP1, PAXIP1, RYBP, LPIN2, AZIN1, TUBB2A, BPIFC, UCK1, VWC2L, MYO1E, MAP7, TP53INP1, SPTY2D1, CLDN18, SESN2,
PPP1R2, CRNKL1, WDR75, ATG12, TRPM2, COQ10A, TXNDC11, HAPSTR1, CCDC180, LRRC59, ASB7, ZNF777, EFR3B, MARK3, MYBBP1A, PHOSPHO1, YWHAZ, IFFO2, PPM1D, SYNPO2L, TEKTIP1, SEC13, CYP2F1, SCRIB, GABRB3,
ARCN1, SIMC1, DPF2, DBF4, GRID2IP, QRICH1, PLIN4, COPG1, PEDS1, NOC3L, CDK17, RMND5A, SNX11, HIGD1A, ADARB1, UBA5, SLC25A25, P2RY2, SYNJ2, PAFAH1B1, BRIP1, ZNF746, IL1R2, ELOVL3, FAM107A,
L3MBTL2, SND1, SUCO, UTP14A, ATF4, VAPA, PDILT, RASSF3, PGM1, SLC49A4, SLC25A51, HCAR2, CEBPB, IPPK, RRP1B, CALM2, TIGAR, ABHD5, DUSP1, UNC50, FBXO30, DCAF13, GSR, LYPD6B, ACKR3,
GALNT2, MAP3K15, DHX9, GPAT4, SAXO4, SRSF3, LURAP1L, SLC25A17, POU3F1, PIK3AP1, EFHD2, ZNF623, LHPP, PIK3R3, PCK1, CES3, PRR5, SLC2A1, SLC39A14, CYP1A1, TUBB4B, ISCA1, BMP7, FLCN, BTBD19,
PDHX, RAP1B, GFPT2, HNRNPD, PPTC7, CNTRL, MEF2D, ATG9B, CDYL, SETD1A, NFIL3, DHX8, OSBP, RRP12, PI4K2B, ULK1, PPP2CA, LSM8, GOLGA5, TLE4, CYCS, HSPA5, FRMD6, EED, GPD2,
THUMPD1, ASTE1, TRHDE, G6PC1, RNMT, ABCE1, EIF2AK3, TXNRD1, INTS7, PLCB4, IFRD1, PI4K2A, AARS1, HMCN2, HDC, STX3, APBB2, RETREG1, MRPS31, HSD17B7, UBE2G2, MKNK2, PGD, ETS2, ARF4,
GOLT1B, TNS2, LUZP1, BTC, MAST2, TXNIP, NLE1, SUPT6H, CSGALNACT2, MFSD2A, OXR1, YKT6, DDX54, TNS1, AREG, HIF1A, AFF1, YTHDC1, MAFK, SCFD2, ATF2, TMED7, PPRC1, PPP2R2A, PLK3,
MIDN, NAA50, SMAD1, NOL6, HNRNPDL, ZFAND4, HNRNPH2, UPP2, FAM222A, BRAP, SLC25A47, SERPINA9, MOB1B, EAF1, GLYR1, IL12RB1, LIN7C, H1-0, APBB3, TOMM20, KCTD9, BSDC1, CA14, KPNA2, ACACB,
EIF2B3, AASS, SLC30A1, NRIP1, ZC3H12C, ATOSB, HNRNPAB, DNAJC5, TAF7, C21orf91, LARP4, THRSP, GORASP2, CLIP2, XPNPEP1, NRBF2, MAD1L1, SRSF4, DNAJC27, H3-3B, SFPQ, EPB41, SPHK1, C2CD2L, TTC7B,
TUBB6, CDC50A, PYGL, WAC, EXOC5, PRRG4, RLF, SHB, OR5A1, LPIN1, NSMF, THEM5, GTF2F2, SLC35B1, INSIG2, TIPARP, SQSTM1, SCFD1, MAPK6, BCLAF1, SF1, E2F3, CREM, GOLPH3, MPZL3,
RRS1, SEMA4F, SRXN1, RAPGEF5, CDKN1A, PLEKHA3, AEBP2, PER1, MORF4L2, MYO6, TBC1D15, ZC3H12A, SLC35A4, SCARB2, JARID2, TNFRSF12A, NR1D2, TRUB2, PCF11, ALDOB, RND3, GDF15, KRR1, GRM8, ADAMTS15,
ARK2N, DESI2, FOSB, PDSS1, TMED2, TUBA1C, LETM1, FAM107B, ATG2A, GADD45G, JUN, NR4A1, UTP18, FOXO3, RAB6A, SGK1, MYC, ITPA, THBD, PRMT2IP, TSC22D2, CCNYL1, ACTG1, TMEM87B, HYOU1,
H6PD, SCYL3, DAAM2, PCSK1, CLDN14, CYTH1, GOSR2, TEX30, UBE2B, CCDC86, DHX38, ARMCX5, RABGEF1, BECN1, NFX1, SNCA, SEC22B, SRRM4, CRIPT, INAFM2, ZNF25, RHOBTB1, UBA2, USP14, TDO2,
TAT, TANC2, ARF6, WNT6, KDELR2, KPNA1, SLC19A2, TTLL8, WDR43, HECW2, PEAR1, PPP1R36, ZBTB35, ALAS2, TM7SF2, IL20RB, GRM6, ABCF2, ZBTB21, BAIAP2L1, TAS1R2, ROCK2, SLC43A3, TCEA1, SERTAD2,
GNL2, TACC1, PCMT1, DYNC1LI1, MOCS1, CTDP1, TOB2, RANGAP1, NUDT7, NOS3, MTCH2, COX18, ERO1B, COQ10B, COL12A1, HMOX1, PPP4R2, SRPRA, TAF4B, RFFL, AMPD1, PLAA, CHAC1, NR4A3, CYP27A1,
RARS1, TTN, OSBPL11, RCAN1, THOC5, SENP2, CEBPD, KDM4A, GDAP2, PDCD10, COL13A1, SPRTN, HSPA14, GRB10, BPNT2, TBCEL, PHF21B, WDR37, PPARGC1A, MDM2, KANSL2, NOCT, MIOS, COLEC12, FOXO1,
CHPF2, ZFAND2A, GPCPD1, PSPC1, GNL3, C11orf24, CIAPIN1, CTPS1, ARL2BP, PNPLA7, JAM2, RELL1, NUFIP1, DUSP8, CAB39, UBE2D3, SIAH1, TEKT4, PPIL4, ARID5A, AASDHPPT, RABL3, RNF4, NPLOC4, MEMO1,
TIMP3, GTF2B, YOD1, DDX50, ASF1A, SMG5, PIP5K1A, FBRSL1, USP39, PNO1, SERPINA12, SERINC3, NT5DC3, LRRC58, FASTKD4, PLSCR5, SSR1, MSI2, PITX3, NMD3, CBS, PWWP3B, RBM48, SCAF8, RC3H1,
C9orf72, NUP93, ABHD17B, WBP1L, BTF3L4, GPBP1L1, PFKFB3, RAB1A, SLC35E3, HNF4A, KCTD15, DDX21, XRN2, TANK, TNK2, ETNK2, GCNT2, RRN3, RAPGEF2, ALKBH1, CCN2, DUSP10, ETF1, HERPUD2, LIPG,
HIP1R, SRRM1, HLA-DQA1, RRM2, FGFR1, TMEM243, GNAT1, NFKBIB, TRPM8, SDAD1, ALKBH5, PRELID3B, B3GALT5, ACER2, GOT1, BMP2K, ZFAND5, SIK3, PTPN2, CIART, METAP1, ADGRF1, ST7L, PDHB, FOXK2,
FH, NOL8, TASP1, TMX4, EEA1, CDC42EP1, ACMSD, SHLD3, CIRBP, GNA14, PRPF19, SRGN, SPRYD7, EPOP, RMC1, FAM110D, ERRFI1, FZR1, AKIRIN1, KLF6, FNIP1, TKFC, BDKRB2, PPAT, TATDN2,
PTGFR, MTSS1, DOT1L, ATP4A, ZFP36, MAT2A, GIN1, API5, UBE2Q2, MTNR1B, SDS, HERPUD1, TMEM161B, RNF103, MCUR1, UTP15, ATP6V0A1

Decreased expression (464):
ABCD2, ACAD10, ACP2, ACSS1, ACY1, ADAMTS7, ADH1C, ADRA2B, AFM, AFP, AGPAT1, AIF1, AIFM2, AK4, ALB, ALCAM, ALG10, AMPH, ANGPTL3, ANK2, ANPEP, APCS, APOA4, APOA5, APOC2,
AQP11, ARAP1, ARHGEF19, ASAP3, ASB18, ASRGL1, ATF5, ATOH8, ATP13A2, ATP6V0D2, ATPSCKMT, B4GALNT1, B4GALT5, BAD, BANK1, BANP, BCAT2, BCORL1, BEX2, BID, BNIPL, BRCA2, BRME1, BTBD2, BTNL9,
C14orf93, C19orf12, C1orf115, C1orf210, C1orf74, C2orf72, C9orf152, CACNA1F, CALN1, CAMK2N1, CAMKK2, CAPSL, CBR1, CCDC61, CCL24, CCND2, CCR2, CCR3, CD44, CD63, CDA, CDC14B, CDH17, CDK6, CDKN2D,
CEACAM20, CENPM, CEP19, CFAP410, CHAC2, CHD4, CHMP4C, CHST12, CIITA, CISH, CKB, CKS2, CLDN1, CLDN3, CLMP, CNOT12, COL22A1, CP, CPSF4L, CRADD, CRAT, CRB3, CRY1, CSK, CTSC,
CTSD, CUX2, CX3CR1, CXCL12, CXCL16, CYB5D2, CYP17A1, CYP7A1, DBNDD2, DCAF17, DCLK3, DCLRE1A, DEPTOR, DET1, DHRS3, DIXDC1, DMKN, DNAJC28, DNASE1, DPF1, DPYS, DUSP12, EHD2, EID1, EPOR,
ERBB3, ERG28, ESR1, EXO5, FAAP20, FAHD1, FAM234B, FAM89A, FANCC, FBXL7, FBXL8, FDFT1, FERMT1, FLII, FLOT1, FMO1, FMO2, FMO3, FNDC10, FNDC7, FRS3, FXYD1, FYB1, FZD2, GAL3ST1,
GATD1, GEMIN8, GFRA2, GGACT, GGT6, GIPC2, GLDN, GNA15, GPR157, GRB7, GTF2I, GYPC, GZF1, H2AC25, HACD4, HACL1, HDAC6, HDGFL1, HEXA, HGFAC, HJV, HMGCS2, HOMER2, HRG, HS1BP3,
HSD17B10, HSF4, ICOS, IGFALS, IGSF8, IHH, IL18BP, ILDR2, INF2, ING4, INHBA, IRF5, ITGA5, ITGB5, IZUMO4, KANK2, KCNA2, KCNG2, KCTD11, KLHL31, KNG1, KYAT1, KYAT3, LIMD2, LIN7A,
LINGO4, LIPT1, LLGL2, LMLN, LPAR4, LPP, LRRC3, LRRC31, LRRC51, LRTM2, LY6D, MADD, MAML2, MARCKSL1, MARF1, MARVELD1, MAZ, MDGA1, MECOM, MEN1, METTL17, MEX3A, MFAP2, MFGE8, MGST3,
MIA3, MID1IP1, MINDY4, MIOX, MNMIP1, MOB3A, MOV10, MPP1, MROH2A, MS4A7, MSX2, MTERF4, MTFP1, MTRFR, N4BP3, NAGLU, NAMPT, NAPRT, NCAM1, NCBP2, NELFB, NEU2, NEURL1, NEURL3, NFE2L1,
NFIB, NFIC, NGEF, NIBAN2, NICN1, NIPAL1, NMRK1, NODAL, NOL3, NOTUM, NPEPPS, NR1I3, NRN1, NTHL1, NUDT16L1, OCLN, OR6S1, OSBPL3, OSBPL7, PADI3, PAQR7, PARP16, PBX1, PBX2, PCDHGA4,
PCED1B, PCK2, PCLAF, PCP4L1, PDE4A, PDE4C, PDE6D, PDGFRB, PDIA5, PDXP, PDZD7, PER3, PGBD1, PGM2L1, PHETA1, PHF1, PHLDB3, PHYHIP, PIGV, PIK3C2B, PLA2G15, PLD1, PLD3, PLEKHG6, PLPP2,
PLPP5, PLXDC2, PLXNA2, PLXNB1, PLXNB2, POLD1, POLD3, POLD4, POMK, PON1, PPM1K, PRKAB1, PRKD3, PRLR, PRMT2, PRR36, PRSS53, PTGR1, PVRIG, PWWP3A, PYCR3, RAB29, RAB3A, RAB3IL1, RAD50,
RAD51B, RAD51D, RALGPS2, RARG, RASL10B, RASSF7, RBP1, RDH5, RDX, REEP4, REEP6, REPIN1, RGL3, RMND1, RNASEH2B, RNF135, RNF152, RNF34, RO60, RORC, RPS6KA1, RPUSD4, RTN4RL1, RUFY4, RWDD3,
S1PR2, SALL1, SAMD5, SCAPER, SENP8, SERPINF2, SH2D4A, SH3YL1, SIRPA, SIX3, SKIDA1, SLC16A12, SLC16A5, SLC16A7, SLC17A8, SLC18B1, SLC27A1, SLC29A1, SLC38A7, SLC39A2, SLC49A3, SLC6A4, SMARCD2, SMC2, SMPD3,
SNX21, SNX33, SOCS2, SORD, SOX12, SOX4, SOX8, SPATA3, SPTBN2, SQOR, SREBF2, SRGAP2, SSBP3, SSC4D, ST3GAL2, STARD5, SULT1A1, SYT11, SYTL1, TAOK3, TBKBP1, TBX3, TENM4, TERF1, TGM1,
THAP2, TIPE1, TK1, TM6SF2, TMCO6, TMEM126B, TMEM150C, TMEM175, TMEM179, TMEM179B, TMEM184A, TMEM221, TMEM237, TMEM35B, TMEM39B, TMEM53, TMEM80, TMSB10, TMSB4X, TMTC4, TNFAIP2, TRAF5, TREH, TRIM24, TRIM56,
TRIM65, TRMT1L, TSC22D3, TSC22D4, TSPAN4, TTC23, TTF1, TTLL9, TTPA, TWNK, UNC13A, USP21, VEZT, VPREB1, WDR81, WDR86, WNT5B, WRNIP1, WWC1, XKR8, XRCC1, XYLT2, ZBTB12, ZBTB40, ZER1,
ZFP28, ZFP41, ZFYVE1, ZMAT1, ZNF239, ZNF3, ZNF316, ZNF385A, ZNF395, ZNF467, ZNF512, ZNF524, ZPBP2, ZSWIM9
